Organism: Homo sapiens
Source: Enrichr library LINCS L1000 Chem Pert
Set type: genes differentially expressed after treatment with a drug or compound
Resource: https://clue.io/

Up-regulated or higher (136):
- CES1 (carboxylesterase 1)
- H2AC6 (H2A clustered histone 6)
- KLHL24 (kelch like family member 24)
- RGL2 (ral guanine nucleotide dissociation stimulator like 2)
- LOC399491
- KLF6 (KLF transcription factor 6)
- TMC5 (transmembrane channel like 5)
- LGALS3 (galectin 3)
- SCYL3 (SCY1 like pseudokinase 3)
- IGF2BP3 (insulin like growth factor 2 mRNA binding protein 3)
- EFEMP2 (EGF-like fibulin extracellular matrix protein 2)
- PIK3IP1 (phosphoinositide-3-kinase interacting protein 1)
- ZNF91 (zinc finger protein 91)
- PKD1P1 (polycystin 1, transient receptor potential channel interacting pseudogene 1)
- PAN2 (poly(A) specific ribonuclease subunit PAN2)
- GAA (alpha glucosidase)
- PTN (pleiotrophin)
- GADD45B (growth arrest and DNA damage inducible beta)
- NEAT1 (nuclear paraspeckle assembly transcript 1)
- NPIPA1 (nuclear pore complex interacting protein family member A1)
- CTSA (cathepsin A)
- PROM1 (prominin 1)
- RASSF2 (Ras association domain family member 2)
- ITGBL1 (integrin subunit beta like 1)
- SEMA3C (semaphorin 3C)
- IDS (iduronate 2-sulfatase)
- CYB5R1 (cytochrome b5 reductase 1)
- EGFR (epidermal growth factor receptor)
- CRYAB (crystallin alpha B)
- RASGRP1 (RAS guanyl releasing protein 1)
- DKK3 (dickkopf Wnt signaling pathway inhibitor 3)
- DST (dystonin)
- ATF4 (activating transcription factor 4)
- GPX3 (glutathione peroxidase 3)
- RGS1 (regulator of G protein signaling 1)
- NPDC1 (neural proliferation, differentiation and control 1)
- ABCC3 (ATP binding cassette subfamily C member 3)
- GSN (gelsolin)
- GOLGA8A (golgin A8 family member A)
- HBP1 (HMG-box transcription factor 1)
- LETMD1 (LETM1 domain containing 1)
- CALCOCO1 (calcium binding and coiled-coil domain 1)
- CHMP4A (charged multivesicular body protein 4A)
- BBOF1 (basal body orientation factor 1)
- TOP6BL (TOP6B like initiator of meiotic double strand breaks)
- WDR45 (WD repeat domain 45)
- MLPH (melanophilin)
- DDAH2 (DDAH family member 2, ADMA-independent)
- BNIP3L (BCL2 interacting protein 3 like)
- MARCHF2 (membrane associated ring-CH-type finger 2)
- WNK1 (WNK lysine deficient protein kinase 1)
- SLC1A1 (solute carrier family 1 member 1)
- OFD1 (OFD1 centriole and centriolar satellite protein)
- PGGHG (protein-glucosylgalactosylhydroxylysine glucosidase)
- CFD (complement factor D)
- LOC100272216
- GADD45A (growth arrest and DNA damage inducible alpha)
- NMRK1 (nicotinamide riboside kinase 1)
- CD9 (CD9 molecule)
- PLCG2 (phospholipase C gamma 2)
- POLI (DNA polymerase iota)
- COL10A1 (collagen type X alpha 1 chain)
- TFPI (tissue factor pathway inhibitor)
- ABHD4 (abhydrolase domain containing 4, N-acyl phospholipase B)
- PLIN2 (perilipin 2)
- ARMCX6 (armadillo repeat containing X-linked 6)
- GOLGB1 (golgin B1)
- EZH1 (enhancer of zeste 1 polycomb repressive complex 2 subunit)
- SOX4 (SRY-box transcription factor 4)
- ATP9A (ATPase phospholipid transporting 9A)
- DKFZP586I1420 (uncharacterized protein DKFZp586I1420)
- CA12 (carbonic anhydrase 12)
- RRAGC (Ras related GTP binding C)
- SLC35E2B (solute carrier family 35 member E2B)
- HDAC6 (histone deacetylase 6)
- PARP6 (poly(ADP-ribose) polymerase family member 6)
- OSER1 (oxidative stress responsive serine rich 1)
- RAB29 (RAB29, member RAS oncogene family)
- OPTN (optineurin)
- TNS1 (tensin 1)
- BANK1 (B cell scaffold protein with ankyrin repeats 1)
- ZBTB16 (zinc finger and BTB domain containing 16)
- DNAJB2 (DnaJ heat shock protein family (Hsp40) member B2)
- OGA (O-GlcNAcase)
- P2RX4 (purinergic receptor P2X 4)
- NUPR1 (nuclear protein 1, transcriptional regulator)
- DMTF1 (cyclin D binding myb like transcription factor 1)
- FAM50A (family with sequence similarity 50 member A)
- MGP (matrix Gla protein)
- BTG1 (BTG anti-proliferation factor 1)
- SNHG32 (small nucleolar RNA host gene 32)
- GUSBP11 (GUSB pseudogene 11)
- SYNE3 (spectrin repeat containing nuclear envelope family member 3)
- COL18A1 (collagen type XVIII alpha 1 chain)
- CXCL13 (C-X-C motif chemokine ligand 13)
- C1orf54 (chromosome 1 open reading frame 54)
- SAT1 (spermidine/spermine N1-acetyltransferase 1)
- TSC22D3 (TSC22 domain family member 3)
- PILRB (paired immunoglobin like type 2 receptor beta)
- RAP2A (RAP2A, member of RAS oncogene family)
- HLA-E (major histocompatibility complex, class I, E)
- SYNE2 (spectrin repeat containing nuclear envelope protein 2)
- RSRP1 (arginine and serine rich protein 1)
- CEBPA (CCAAT enhancer binding protein alpha)
- RIOK3 (RIO kinase 3)
- ITGA7 (integrin subunit alpha 7)
- EFHC1 (EF-hand domain containing 1)
- KDM3A (lysine demethylase 3A)
- CBLB (Cbl proto-oncogene B)
- CST1 (cystatin SN)
- MXI1 (MAX interactor 1, dimerization protein)
- STC1 (stanniocalcin 1)
- CHI3L1 (chitinase 3 like 1)
- RBKS (ribokinase)
- FHL1 (four and a half LIM domains 1)
- FABP4 (fatty acid binding protein 4)
- WIPI1 (WD repeat domain, phosphoinositide interacting 1)
- CXCR4 (C-X-C motif chemokine receptor 4)
- PLAAT3 (phospholipase A and acyltransferase 3)
- SULT1C2 (sulfotransferase family 1C member 2)
- SULF1 (sulfatase 1)
- ZNF292 (zinc finger protein 292)
- DDIT3 (DNA damage inducible transcript 3)
- GATA3 (GATA binding protein 3)
- STX1A (syntaxin 1A)
- AMDHD2 (amidohydrolase domain containing 2)
- GALC (galactosylceramidase)
- ADH1B (alcohol dehydrogenase 1B (class I), beta polypeptide)
- DEPP1 (DEPP autophagy regulator 1)
- CCNG2 (cyclin G2)
- TPP1 (tripeptidyl peptidase 1)
- YPEL5 (yippee like 5)
- CHRDL1 (chordin like 1)
- IRF9 (interferon regulatory factor 9)
- NPC1 (NPC intracellular cholesterol transporter 1)
- MYH11 (myosin heavy chain 11)

Down-regulated or lower (124):
ABCE1, ADI1, ADRB2, ALCAM, ALDH1A3, AMD1, ANP32E, ANPEP, ATAD2, ATP1B1, AURKA, BANF1, BIRC5, C1QBP, CCNA2, CCT2, CDC25A, CDC6, CDCA4, CDK1, CENPA, CSE1L, CXCL1, DSCC1, DTL,
ECI2, EIF1AX, ELAVL1, ENO1, EPB41L2, EXT1, EZH2, F3, FEN1, FJX1, FOSL1, G3BP1, GBP1, GINS1, GINS2, GLIPR1, GRIA2, GTF2A2, H4C3, HOXA5, HPRT1, HSPD1, ID1, IFRD2, ILF2,
INPP5A, KAZN, KIF20A, KPNA2, LBR, LEF1, LMNB1, LSM6, LYN, MAD2L1, MCAM, MCM10, MCM3, MCM4, MCM6, MGST2, MLLT11, MRPL3, MRPS12, MYBL2, MYCBP, NAV3, NDUFAB1, NME1, NOLC1,
NUSAP1, ODC1, PAICS, PARP1, PARP2, PBK, PCLAF, PCNA, PGAM1, PHGDH, PI3, PLAT, PLK1, PNP, POLE2, POLR1G, POLR3K, PPIF, PRPS1, PSAT1, PSMG1, RANBP1, RFC3, RRM2, S100A2,
SIVA1, SKP2, SMC1A, SNAI2, SNRPG, SNX10, SRM, SRSF7, SUB1, TFAM, TFDP1, TFRC, TGFBI, TMPO, TMX1, TOP2A, TRIP13, TUBB6, TYMS, VRK1, VSNL1, WT1, YRDC, ZWINT

Set: LJP005 MCF10A 24H-torin-2-10
